Organism: Homo sapiens
Source: Enrichr library Sciplex Drug Perturbation Signatures 2025
Set type: genes differentially expressed after treatment with a drug or compound
Resource: https://jaspar.elixir.no/

Up-regulated or higher (499):
H2AC6, PRR14L, CLCN3, NCKAP1, IL1R1, CDK8, NLRP1, UBR1, CPQ, AGPAT4, GGA2, PDSS2, STIM2, CD2AP, MIB1, AGO3, CEP104, PPP1R12B, XKR3, ZNF644, LRBA, XPO1, TBC1D22B, PTH2R, CMTR1,
IGSF1, EPC1, ATM, WDR59, MKLN1, COL25A1, ZMYND8, MAP2K7, BTRC, RHAG, PRKAR2A, PAN3, TFDP2, STAG2, GARRE1, BLTP1, ZBTB38, CDK19, ARK2N, TNRC6B, ARID3A, GANAB, FAM120B, CDC25C, RBM5,
TENM1, TUT4, UBE2H, LRRC41, PIGU, ATF7IP2, ZNF609, SPAST, EIF2AK1, RAB40C, ELF2, ACAP2, KDM4C, SRP54, USP9X, ELL2, DSTN, LGR4, TBC1D22A, CDC27, MED23, UBE4B, SCFD1, ASH1L, NR2C2,
ESPN, POLK, DNAJB6, RNF149, CIAO1, ABHD18, KDM1A, CDC14A, OSBP2, ZBTB20, DDHD2, MINDY2, N4BP2L2, CIRSR, MTREX, PPP6R3, GALNT10, ST3GAL2, LGALS8, NKTR, KMT2A, NFAT5, GYPB, ACBD6, MAP2K5,
ERC2, NEK1, GLCCI1, COP1, VWA8, MBTPS1, ZC3HC1, MVD, TANGO2, BRWD1, SLC40A1, RIOK3, UBR2, HBP1, PPM1H, PDE4D, PIK3C2A, SHPRH, ARFGEF1, DENND1B, NSUN6, ABHD3, SAFB, CDC42BPA, CALCOCO2,
STAT2, UBR3, ARID4A, ASPH, PIK3C3, CTSB, PHKA1, MYH10, EYA3, KHDRBS1, BRWD3, MYRF, TUSC3, PIKFYVE, MARK4, SPECC1, USP8, KCNT2, RNF10, VWDE, CHD6, GNPTAB, SETDB1, DYRK1A, FAM13A,
TMEM41B, GIGYF2, IQGAP2, TCF7L2, FLOT2, CHCHD3, LPCAT3, TLK1, IREB2, YIPF4, GOLM2, FBXL17, ZNF518A, HERC1, NUCKS1, GPHN, STAM, FBXL20, CNNM2, ELOVL6, CAPN7, PLEKHM2, CR1L, NVL, ADNP,
CCDC88A, DHDDS, EEF2K, USP15, UBE2B, NSMCE2, TMEM131L, ZNF431, CEP350, RPS6KA3, CAPZA1, STAT6, SNX6, STIM1, SLC25A37, BLVRB, ABCA8, PLOD3, ASAH1, WAC, CEPT1, BSDC1, CSTPP1, ZYG11B, TP53,
CASTOR2, WRN, QPRT, MOB1B, TFPI, RB1CC1, HMBS, FAM117A, ADD1, HEATR5B, ANXA2, TRPM7, TEAD1, RHOT1, RAPGEF2, ALAS2, TMOD1, MICU1, GPCPD1, TFR2, PPP6R2, LMBRD2, GLB1, MBD5, OGA,
MAN2A1, ACSM3, CACUL1, CPOX, MIGA2, ANKRD12, ADAMTS6, SENP6, AKAP9, ST8SIA6, TMC6, SRSF4, LRP5, DCAF10, LIX1L, LTAP1, FOXO3, CELF1, C2CD2, CAPZA2, ULK1, RBL2, PRPF3, XRRA1, ABO,
CYBRD1, TMEM63B, ESYT2, RPRD2, ZFPM1, SH3GL3, ANTXR2, GDNF, TEC, GYPE, NF1, FAM133B, KLHL20, PARP4, ARHGAP28, SNX8, ATP2B4, ARID2, BABAM2, NBAS, ABI1, TOP3B, TXNDC11, GNS, ZNF782,
BMPR2, LARP1, PHIP, CSMD1, DMXL1, EZH1, CNOT10, PKN1, TOP1, MYL4, RBM39, METAP1, YY1AP1, RCOR1, EPG5, RAD23B, NPRL3, DMD, CYP3A5, SLC30A6, ICA1, PPP2R3C, PCNX4, FECH, DOCK8,
ABCB10, ASIC4, ATOSA, ZER1, SNAP29, ATP11A, SYNRG, MBTD1, EVI5, R3HDM2, KEL, ERC1, KPNA6, HIRA, KRIT1, CHORDC1, PI4KA, MAPK8IP3, MON2, MACO1, CLASP1, CSPP1, GRN, HLTF, DENND4C,
TMEM245, PIP5K1B, AAMDC, SORD, USP24, NSMAF, ATP11B, RSRP1, OGT, MFSD8, PRKRIP1, FAXDC2, FRYL, RPS6KC1, TBC1D23, DCAF6, ARFGEF2, RELN, TGOLN2, SLC39A8, INPP5B, LCOR, NPL, SIPA1L3, MARCHF8,
FBXO11, UBAP1, TMCO1, NFATC2, WDR7, RPAP2, OSBPL6, RNASE3, CRPPA, ANKS1A, HECTD4, PI4KB, RICTOR, CMC1, ANKRD17, TTC9C, ELP2, ASH2L, LIPH, USP20, BCLAF1, BPTF, SREBF2, TAPBP, FGD6,
MXD4, NCOA2, HBZ, TRIM33, CREBBP, MARK3, ASAP1, RNF138, ATG14, CPED1, ETFDH, PCNT, KAT2B, ARID1A, SNX9, MFAP1, RHD, XRN1, SLCO1A2, SLC36A1, MAP4K3, ASXL1, UBN2, SHLD1, FBH1,
HERC2, MTMR4, FAM193A, CUL5, MTPN, ZDHHC17, ABHD5, BAZ2B, EPB41, ATXN7L1, SYCP2L, SULF2, PUM2, CMPK1, RBM12B, APTX, CNOT1, SLC4A1, SLC44A5, VPS41, RIPOR3, SDK1, MAN2A2, SPTA1, SETD2,
UIMC1, MED13, USP21, TSPAN32, HIP1, RNF145, ANK1, EEIG2, PHKB, VPS13B, CCAR1, RHCE, ANXA11, TBC1D32, NIPAL3, PDE3B, ALDH1A1, GPATCH8, PDXK, P4HA1, TET1, CNTN5, NCOA1, ERMAP, GGNBP2,
TESC, SLC30A7, DENND4A, ZZZ3, ACIN1, ANKRD27, LTBP1, MRPS27, SORCS1, IFT172, MTSS1, PLD3, ZNF148, SKAP2, CA8, CDK17, RABGAP1L, ANO10, FRMD4A, NIPBL, PPP1R12A, RNF216, XPO7, HERC4, MAP3K4,
SEC16A, CCS, USP22, BCAS2, PRAME, ARID4B, KDM2B, ZNF638, TNRC6A, TNKS, STAT5B, UBR5, PLEKHA5, CRTAC1, CDK13, RPS6KB1, SLC25A21, RBM33, WDR44, TMEM135, VPS13D, ZNF611, GALNT6, SPPL2A

Down-regulated or lower (499):
TMBIM6 FLNB POLR1B MAP4K5 LDHA KRT8 TRAPPC9 SMIM44 SPIRE1 GSE1 INVS ANKRD10 EIF4G3 USP32 HOMER1 SMG1 RFWD3 GFPT1 NR6A1 CTNNA1 GART SQLE RBMX CENPP SH2B3
ENO1 RHOBTB3 BAZ1A LRPPRC PITPNB DENND5A DTL UBE2G2 FKBP5 SPRED1 TGFB1 MSH2 PLEC MDN1 ZNF106 PKP4 WWOX MED15 ACSL4 ADD3 CDK6 MARCHF3 TOP2A KTN1 KIF2A
UNC13D UGGT2 STT3B SPIDR TPI1 SLC43A3 PLEKHB2 DHCR7 YES1 ADAMTS3 RAB27A KIAA0319L SPAG9 LIMS1 PHTF2 CBFA2T3 HSP90B1 PRKCA PPM1E PUS7 MBNL2 YARS1 LTN1 AARS1 HAT1
AGAP3 FBXO22 ATG7 AGAP1 UBE3D SORT1 ZFAND3 EXOC6 ABCC4 CTDSPL2 GAPDH KNOP1 TNIK PTPN1 TSEN2 SPRED2 KPNA4 TRAP1 ANP32B XIAP ARL15 SRMS ARL8B GNL2 SCFD2
PCGF6 SERP1 RPS18 JMJD1C NSD1 FANCA TTL KPNB1 SLC25A33 TPM4 AHI1 CFH DFFA YIF1B NLN UBE2L3 LPIN1 BAZ1B TGFBR3 FNDC3B ACTN4 SATB2 KCNQ5 NUCB1 ZNRF3
P4HB MYB ABL1 ELOVL5 RAP1B TAF15 ASPM CREB3L1 THRB NPM1 NUP93 RANBP1 MAP4K4 ILF3 CANX AHCTF1 TMEM116 RPL5 ERBIN NCOA3 NCALD LRRFIP1 TAF3 LRIF1 RPL15
MAP4 CARD11 SCLT1 CMSS1 PRKCB ANKRD11 STAT5A SLC25A25 RPL37A BICD1 ATP2A2 MACF1 GAB2 SGMS1 VAPA WARS1 ALDH1A2 DIAPH3 EIF2S2 PCCA CAVIN1 CD151 MCM4 MYO1D OLA1
PMEPA1 TNFRSF10A VCL AK1 RPS11 METTL8 PCDH9 ARHGAP18 ZNF280B STRIP2 SLCO2B1 PPP2R5E SLC6A6 BCOR PSMA1 GATAD2B CCDC47 SMARCA4 MEIS2 SIL1 CMBL HMGA1 RPS19 VIM DDX10
GATAD2A CNST ETFA UBAC1 PAFAH1B2 SLA2 RFX2 BCL2L1 CHD4 TPST2 TUBB VKORC1L1 EEA1 NPC1 MYO19 ETV6 ATAD5 MUSK FNBP1 MYO9B OCIAD1 FAM120A HUWE1 BACH2 GMDS
RAD51B GFOD1 MKI67 LRRC61 ADGRB3 PTMA RPSA TASOR2 EIF3I LYN PPIB NDC1 MAPKBP1 NDUFS5 SRPK2 SFTPA2 NEDD4 GATA2 RPL7L1 SLC3A2 ADGRV1 SYTL2 IGF2BP2 PSMD14 NCAPG2
EIF4G1 LDLR MYO3B GPC5 RSRC1 MAPK1 MED14 MYCBP2 WDR62 NLK PPP1R9B TRIM27 NUDT3 RPS2 PDIA6 DIP2B STON2 SAMSN1 ACLY CLIC1 SPTBN1 SF3A3 RIPK1 NIBAN1 PTPRA
HSPD1 NFATC3 RACK1 XPR1 P2RX1 ECPAS SLTM SLC39A11 MTDH SEPTIN9 TPR THSD4 PRRC2C MAML2 MAP3K5 PHLPP1 RBM15 SIPA1L1 FOXK2 LYRM4 ZFPM2 KRT18 DOCK11 PLCL1 ITGB1
GAN CLSPN TRIM24 HNRNPU GDA FLNA RPL35 PNPT1 MFGE8 TIMP1 TFRC LAPTM4B QSER1 SLF1 E2F3 MAD1L1 SSB SCARB1 SLC5A3 EIF3H ARID1B ADAMTS14 SMARCA2 UBA2 MPHOSPH9
LONP1 GTF2IRD1 TNPO3 PCSK6 CENPE MTCL2 SAMD4A TBL1X NFE2L2 SMYD3 EIF4E PRC1 CAP1 HPCAL1 FGF13 DIAPH1 NUP98 ABCB8 HNRNPA2B1 FANCC HNRNPD SLC35F2 NFATC2IP ZYG11A RAPGEF1
PCED1B CCSER1 CHML BRCA1 DHX9 AFG2A SND1 XRCC2 OSBPL3 IARS1 KNTC1 ACACA RUNX1 MRPL13 BMP2K TXNRD1 MAN1A1 EMP2 ATXN2 SLC1A5 BCR ATF5 PRDX5 SLC19A1 EIF2B3
SLC38A1 HSPA5 CLIP1 SERBP1 EGFL7 RPL19 CMIP SEMA4B PPARGC1B IMMP2L SCD NAV1 ZNF562 CCDC138 SHLD2 PAFAH1B1 MEF2C CHD1 SSBP2 SUPT3H RPL23A LUZP1 MGAT5 AAK1 PIK3CB
SIRAL2 HSPA9 XRCC5 GABRE KAZN CDKAL1 PKM CALR ANP32A STEAP1B ANKRD28 BUB1 LUC7L GNAQ VARS1 NCR3LG1 EXOC4 CERS6 WDR45 SLC16A1 NOL4L ARHGAP21 CNKSR3 PDS5A UBA6
ZFR PDCD11 MFSD12 CENPF URB1 TAGLN2 FYCO1 AIG1 BCAT1 SCN9A CDC45 EIF3B MTHFD1L RPS15 XPO5 IQGAP1 KNL1 RAB11FIP1 COX8A SYNJ2 SLC38A2 PRKDC CFAP161 KRT19 KIF13A
CYRIB CCM2 LDHB TAC4 TPM3 RTN4 ARHGAP6 POLA1 INTS6 MGA IPO7 SUSD6 ARHGAP24 PTBP3 LIN28B NMU PLIN4 DNMT1 XYLB CNTNAP2 FAF1 NUDCD3 NCAM2 RPL8 MCM8
ESYT1 ELOF1 FUS ABHD2 DDX56 YDJC REV3L DNAH14 RANBP9 VPS72 ATP5MC3 CD55 STXBP5 GTF2E2 SLC2A3 HIVEP1 PDIA3 PTPN7 BLM ESRRB CASS4 MAP2K1 DTNBP1 IGF2R

Gene set: K562 ALVESPIMYCIN 1ΜM 24H
